Organism: Homo sapiens
Source: Enrichr library LINCS L1000 Chem Pert
Set type: genes differentially expressed after treatment with a drug or compound
Resource: https://clue.io/

Up-regulated or higher (90):
- ACAA1 (acetyl-CoA acyltransferase 1)
- ACSL1 (acyl-CoA synthetase long chain family member 1)
- AKR1C1 (aldo-keto reductase family 1 member C1)
- AKR1C2 (aldo-keto reductase family 1 member C2)
- AKR1C3 (aldo-keto reductase family 1 member C3)
- ALDH3B1 (aldehyde dehydrogenase 3 family member B1)
- ALDOC (aldolase, fructose-bisphosphate C)
- APOE (apolipoprotein E)
- ARMCX3 (armadillo repeat containing X-linked 3)
- ARMCX6 (armadillo repeat containing X-linked 6)
- BASP1 (brain abundant membrane attached signal protein 1)
- BBOX1 (gamma-butyrobetaine hydroxylase 1)
- BEX3 (brain expressed X-linked 3)
- BLVRB (biliverdin reductase B)
- C14orf132 (chromosome 14 open reading frame 132)
- C5 (complement C5)
- CAT (catalase)
- CCL5 (C-C motif chemokine ligand 5)
- CCNG2 (cyclin G2)
- CEBPA (CCAAT enhancer binding protein alpha)
- CETN2 (centrin 2)
- CHI3L2 (chitinase 3 like 2)
- CLIC3 (CLIC family member 3)
- CRYAB (crystallin alpha B)
- CSTA (cystatin A)
- CTSD (cathepsin D)
- CYFIP2 (cytoplasmic FMR1 interacting protein 2)
- CYP51A1 (cytochrome P450 family 51 subfamily A member 1)
- DBI (diazepam binding inhibitor, acyl-CoA binding protein)
- DDIT4 (DNA damage inducible transcript 4)
- DHCR7 (7-dehydrocholesterol reductase)
- EPS8L2 (EPS8 signaling adaptor L2)
- ERBB2 (erb-b2 receptor tyrosine kinase 2)
- FDFT1 (farnesyl-diphosphate farnesyltransferase 1)
- FDPS (farnesyl diphosphate synthase)
- GLUL (glutamate-ammonia ligase)
- GM2A (ganglioside GM2 activator)
- GPER1 (G protein-coupled estrogen receptor 1)
- GRN (granulin precursor)
- GSTA1 (glutathione S-transferase alpha 1)
- GSTA4 (glutathione S-transferase alpha 4)
- HMGCS1 (3-hydroxy-3-methylglutaryl-CoA synthase 1)
- HMGCS2 (3-hydroxy-3-methylglutaryl-CoA synthase 2)
- HMGN3 (high mobility group nucleosomal binding domain 3)
- HMOX1 (heme oxygenase 1)
- HP (haptoglobin)
- HSDL2 (hydroxysteroid dehydrogenase like 2)
- ID2 (inhibitor of DNA binding 2)
- IFIT1 (interferon induced protein with tetratricopeptide repeats 1)
- IRF9 (interferon regulatory factor 9)
- KCNJ16 (potassium inwardly rectifying channel subfamily J member 16)
- LMO2 (LIM domain only 2)
- LSS (lanosterol synthase)
- LTF (lactotransferrin)
- LY6D (lymphocyte antigen 6 family member D)
- LY75 (lymphocyte antigen 75)
- LYST (lysosomal trafficking regulator)
- MDK (midkine)
- MINDY1 (MINDY lysine 48 deubiquitinase 1)
- MPC2 (mitochondrial pyruvate carrier 2)
- MSMO1 (methylsterol monooxygenase 1)
- MVP (major vault protein)
- NFIL3 (nuclear factor, interleukin 3 regulated)
- NIPSNAP1 (nipsnap homolog 1)
- NSDHL (NAD(P) dependent 3-beta-hydroxysteroid dehydrogenase NSDHL)
- PDZK1 (PDZ domain containing 1)
- PDZK1IP1 (PDZK1 interacting protein 1)
- PHGDH (phosphoglycerate dehydrogenase)
- PNMA2 (PNMA family member 2)
- PSAP (prosaposin)
- PTN (pleiotrophin)
- QPRT (quinolinate phosphoribosyltransferase)
- RAB9A (RAB9A, member RAS oncogene family)
- RBKS (ribokinase)
- RGS1 (regulator of G protein signaling 1)
- SCD (stearoyl-CoA desaturase)
- SEPTIN8 (septin 8)
- SERPINA1 (serpin family A member 1)
- SESN1 (sestrin 1)
- SGK1 (serum/glucocorticoid regulated kinase 1)
- SLC4A4 (solute carrier family 4 member 4)
- SORBS3 (sorbin and SH3 domain containing 3)
- SYNE2 (spectrin repeat containing nuclear envelope protein 2)
- TBX2 (T-box transcription factor 2)
- TF (transferrin)
- TSKU (tsukushi, small leucine rich proteoglycan)
- UGT2B28 (UDP glucuronosyltransferase family 2 member B28)
- VAT1 (vesicle amine transport 1)
- WWOX (WW domain containing oxidoreductase)
- YPEL5 (yippee like 5)

Down-regulated or lower (93):
LUM, COL1A2, MRPL42, DCBLD2, CTPS1, STEAP1, SOX4, DDX21, LRIG1, NBL1, TM4SF1, CEMIP2, EREG, AREG, ITGB5, ERG, REXO2, PITPNC1, SPTAN1, GALNT7, SLCO4A1, TGFBR2, DUSP5, ICAM1, SLC16A3,
INPP1, GAL, NNMT, COL11A1, THBS2, CD55, XBP1, CCL20, IPO7, SPRY1, PKP2, KRT18, CLEC2B, DUSP6, ADAM9, CSGALNACT1, FILIP1L, ACTG2, LPAR6, MLXIP, COL1A1, TCF4, ITPR1, GLIPR1, IER3,
CEMIP, NT5E, ANXA1, ALDH1A3, TPM2, PHLDA1, FHL2, KRT8, ELK3, FKBP11, RRS1, MAFF, COL15A1, CCN2, COL6A3, HBEGF, TIMP3, CD9, SPTBN1, TGFBI, FAM216A, THBS1, ATP1B1, HES1, SMURF2,
TUBB6, PLA2G2A, PTGIS, FAT1, TCF7L2, PHLDA2, AKAP12, TNFRSF12A, YRDC, SINHCAF, CCN1, FOSL1, TNC, WWTR1, CBFB, PPP3CA, DPH2, ITGA6

Set: LJP009 HEPG2 24H-KIN001-265-3.33
